SPOPL
Homo sapiens, Harmonizome dataset CM4AI KOLF21J CRISPRi Gene Perturbation Atlas

speckle type BTB/POZ protein like (NCBI Entrez Gene Database, 339745)

Set type: gene perturbation
Association: gene-gene perturbation associations by differential expression of gene A following perturbation of gene B
Measurement: gene expression by RNA-seq

Increased expression (232):
FAM180B, GJB3, UCP1, KCNJ9, SLC15A5, RSPO3, NAGS, ZNF233, TRIM74, ARHGEF15, CXCL2, MRPL53, HORMAD1, SCG2, PI16, LIPH, NPPB, SERPINA10, CD19, PLIN4, FGL2, PCDHB1, TM4SF4, ARSI, BSX,
ASGR2, ATP1A4, REM2, ETV2, CSNK2A3, RNF39, SLC22A7, NR4A3, CLCF1, GPR78, MRC1, PGBD4, DRP2, PTGER1, APOBR, MLNR, NUDT18, GMNC, LRRIQ4, IL2RA, CORO6, AVP, TMEM52B, SPATA31H1, TCERG1L,
HEY1, SRGN, PAPOLB, TREX2, SPATA25, C15orf62, HTR3E, SDR16C5, MROH5, RHCG, VN1R2, NOTCH2NLB, SMIM35, MYMK, GARIN6, CPLANE2, LBHD2, ALPG, EIF2S3B, PLG, OTOA, GDF9, ABHD15, PCDHA8, PCDHA7,
LIPK, LOC390937, SYCP1, NRN1, SRL, SIX3, TMPRSS11D, SLC6A18, GGT6, TMIE, MYOT, C1QL3, HSPB6, ZIC4, CYP3A4, NR1I3, MEOX1, MAGEB1, LGALS7B, TUBA3D, SLC5A7, C17orf107, TMED6, CLEC4G, MAB21L2,
DRD2, C2CD4B, SCGB1D4, VWA7, KLK14, LSMEM1, SLC6A13, TDRD10, OAZ3, SPEF2, MRLN, ZNF703, NLRC3, EFCAB9, ANKRD63, KLF4, CAMK2A, ADAM2, LRRC43, ANKRD53, PPP1R27, SFTA2, TTC24, C22orf31, DRC7,
SYT5, TEX29, BTG4, VMO1, LMX1B, LAMB4, GFY, DMRT3, CRHBP, SOSTDC1, IDI2, LHX9, RGS8, NXF2B, LGALS12, MSMP, GOLGA8M, ABCD2, PRSS55, NKPD1, ANKRD33, ALOX5AP, NNMT, KCNK15, AGR2,
GRAP2, RASA4B, PRR15L, STMND1, SUN3, TGM7, EPO, C10orf90, DNAH8, PDCD1, C17orf78, IL13RA2, PMP2, POPDC2, ZNF648, MAGEA11, RORC, TSPAN32, LMTK3, FBXW12, PSPN, SLC30A10, ANKRD37, EPHA3, FKBP2,
OPRK1, E2F6, NANS, APRT, HELZ, C1QTNF3, S1PR3, PLEKHA2, SEMA4C, ARHGEF38, GPR137, LUC7L2, TRAF2, PTPRU, NXT2, FDX1, GRIK5, EVI5L, KCP, USP14, NRG1, FZR1, TMEM276, ERI1, SMPD2,
GRHL1, CCDC186, SHPRH, PWWP3B, TSPAN16, KDM5C, SUMO3, P2RX7, RNASEH1, SCO1, CDK17, DNAJB11, CACNB4, BLOC1S5, DST, NPIPB13, MAPRE1, RNF111, ZNF550, PPP1R9A, TOR1A, H2AC8, PHF11, SRRM3, ZSCAN32,
ELK1, EEF1D, CORO1C, LPXN, SDCCAG8, RETREG3, DCAF17

Decreased expression (109):
BOC, ARL4D, CD200R1, TSLP, GFRA3, ITIH2, SOST, RGPD5, PON3, FOXO6, TMEM86B, MMP3, MST1, PGLYRP1, SLC12A5, RFX6, CD160, CCR6, EPHX4, FCGR2A, LYNX1, PRODH, TTPA, IAPP, SLC9A2,
LGR5, ARMC12, CAPN3, SCARF1, CCDC163, MINAR2, TNNI3K, MUCL3, LCN2, PRPH2, GIPC3, ADGRD2, EBF3, BHLHA15, NIBAN3, MOG, CBX4, CEBPA, FMNL1, LRP8, ZFAND2B, ARMC3, CLDN19, NDUFA8, PIAS1,
SPATA20, MMP21, PNMT, MED7, CCDC33, PKHD1, NRXN1, SFT2D1, NPY5R, H2BC17, GPATCH4, DOCK9, SNTG2, KLHL27, CSNK1A1, UBL3, NAP1L2, NMT2, NHSL2, CUL1, DIP2C, CDC42BPG, DIO2, ARAP2, NTNG1,
ZNF614, P2RX5, LRRC42, PPP1R11, TSLIG3C, NRP2, CDH12, GALNTL6, SEPTIN4, NCAN, PIP5K1B, TMEM145, TMSB15C, LAMC3, ADORA1, PSD4, NUDT17, ZFP62, OR6A2, STX19, GALNT2, PDLIM1, SCYL3, STMP1, TRPC4,
ZNF587B, STYXL1, CHD6, CAPN5, NEFL, PANK1, RNF126, COQ9, EML4
